Organism: Homo sapiens
Source: Harmonizome dataset LINCS L1000 CMAP Chemical Perturbation Consensus Signatures
Set type: small molecule perturbation
Association: gene-small molecule associations by differential expression of gene following small molecule perturbation
Measurement: gene expression by L1000 assay

Increased expression (245):
ZNF16, KIF18A, ORC3, UBE2NL, ASMT, GID8, TUSC2, VAPB, AP3S1, SPC25, RNASEH2A, BNIP1, ARL3, SLC25A23, LSM4, SLC18A3, DSCC1, MRPL49, P2RX2, RAD51, BORA, BLM, HOXB13, TIMM10, NUDT1,
FBXO40, RAD54B, PFDN1, TMEM106C, CDCA3, WDR76, RNF141, AOC4P, CDC6, MRPL36, POLR2F, PTCRA, GLRX5, COMMD9, NDUFB7, OIP5, AP4S1, MRPL44, VIPR2, MOCS2, PTMA, TARBP2, DONSON, POLR2D, ZFHX2,
PUS7L, TSPAN6, ARMCX4, MGAT1, GFUS, ATOX1, E2F8, MYH6, MYL9, TMEM38B, SEMA6C, CENPA, GDF2, HOXA6, RWDD2A, UNC119B, ATG12, NUP37, CRADD, MRPS11, UFD1, TRNAU1AP, CENPO, NDUFB8, PRKAR2B,
INHA, POP4, PSMC3IP, CENPN, MS4A6A, EXO1, ENTPD2, ASNSD1, ABCG4, ILK, LRRC1, PSMB3, SNX10, NPC2, DCLRE1B, MAPKAPK3, CPVL, CDKL2, NKX2-8, PALS1, ZSCAN12, LY6D, SNRNP25, RFC2, LSM3,
CDKAL1, MEIS2, NDUFB1, SPATS2, SLC7A10, COX6A2, BBS10, HNRNPC, MADCAM1, SGCB, NPY, TSLIG2, GLMN, SDHAF1, NDC1, ITGB3BP, ITPK1, MRPL40, COX7A2L, GAMT, IFT52, NDUFA3, SCNM1, TYROBP, NDUFA7,
TTC1, CD86, MRPL35, STXBP6, PDE6D, CCDC92, MYBPC3, AKIP1, UROS, POLR3F, WNT8B, GATD3, HOXA3, ADRA2B, QRICH1, GGH, ABRAXAS2, NCAPG, H1-3, NEIL3, KLK15, FNDC4, MMP11, MTERF1, POP5,
FOXL1, EAPP, NPHS1, PSMC1, TBX10, C12orf43, CDKN2C, DTYMK, WASF1, ITGAE, MIS18A, CDCA4, MPV17, GTF2A1, GRM2, ELP4, ACOT8, SIVA1, ESD, DOLPP1, RPP30, CHAF1B, POLR2G, ATXN7L3B, SKA1,
KLHL1, MRPL39, NCAPH2, UQCRFS1, CRNN, RANBP1, PSME1, KIF23, DEF8, MGAT4A, ASB7, MAT2B, PAFAH1B2, PSMD14, QTMAN, UBE2D4, CLASP2, TOMM22, SPCS1, CPLX2, PIGP, SERPINA3, WFDC8, PRPF39, PTGES3,
MARCHF2, DCXR, PPP2R3C, REEP2, SNX3, FAF1, RASSF8, GNG7, MTCH2, IFI30, ATAD2, EML1, NELFCD, SPAG11B, DSN1, MRPL58, PUDP, OXSM, RAD51AP1, FGF21, NT5C3A, XRCC4, UQCR11, WDR25, VAMP5,
SAE1, NHEJ1, GEMIN2, NIF3L1, CRYBB2, LHX5, WDR41, ZNF250, VTI1B, CRYZL1, GPR135, SHQ1, COQ2, TM7SF2, ARL1, MYBPC1, TREM2, AP1S2, COPS2, ATP5F1E

Decreased expression (182):
CLASRP, MAPK8IP3, ST3GAL1, SPRY1, S100A6, SLC20A1, DUSP6, TEC, BAIAP2L2, ELAC2, PTK2B, ABL2, ARID1A, KDM6B, TMEM131, ETV5, TFPI, ITPR3, ANK3, BCL3, KIF3B, SRRM2, PTGS2, LPAR2, NFATC1,
STAT5A, NT5E, SYT13, VEGFD, EGR3, NEAT1, SETBP1, ESF1, RNF44, PXN, COL6A1, NCOR1, OR1E1, KIAA0040, AVL9, FOXI1, EDC4, PLXNA1, BRD4, GDF15, TNFRSF10B, CHST2, FOSL1, TRIB1, IGF2R,
CAPN15, RGS17, CAMTA2, SLC30A1, LIF, DUSP4, CHD4, DUSP5, GBF1, ZFP36, HNRNPA3, LAMA3, COL1A1, TRAF3IP2, TRIM10, MMP19, ZBTB7A, BMP6, CHST1, TNFRSF25, NDNF, SLC36A1, FGFR1, HGF, FOXA2,
TFF3, TGOLN2, GRIN2A, SMC3, LGALS14, MAN1C1, GSTT1, ADD2, SMURF1, ADGRA2, PTGER2, SH2B1, TBXT, EP300, CYP1A2, PRDM5, BCL6, ZC3H12A, TRIM44, GNA14, SEMA6D, STK17A, CDK5RAP3, SLTM, SF3A1,
RABEP2, CTC1, AXIN1, ZNF611, SLC2A3, PLPP2, RAB7A, ANKMY1, ENG, SRSF4, RHOT2, SFTPB, PLXNA2, STX6, DENND4A, SPG7, ANKRD11, CCDC47, IGFBP6, EFS, RNF24, PLAUR, SEC14L1, WDR59, MCL1,
DAPP1, C2orf68, SOCS3, EPCAM, GTPBP4, CYLC2, GMIP, CLEC4E, IL20RA, JARID2, JUN, AKR1C1, FOSB, LRP5L, MGLL, ZNF695, PLOD3, MAU2, ABCC3, SERPINE1, COL6A3, CTSL, NOLC1, SFTPA2, ZNF814,
GPKOW, TMEM120B, KRT1, COL11A2, SLC6A20, OR2F1, ADORA2B, PAM, SQSTM1, CA1, SLCO1B3, NEDD9, CLCN7, ZNF654, BMS1, FHOD1, STC1, TAF4B, ARSJ, MAP2K7, LMNA, CHRM4, COL7A1, GDF10, BCR,
LUC7L3, RALGDS, PLXND1, BSDC1, CBX5, PPRC1, ITGA9

Set: BRD-K09993756
